Set: BRD-K04887706_AKT-inhibitor-1-2_BT20_3_h_3.33_um
Species: Homo sapiens
Database: Harmonizome dataset LINCS L1000 CMAP Signatures of Differentially Expressed Genes for Small Molecules
Set type: small molecule perturbation
Association: gene-small molecule associations by differential expression of gene following small molecule perturbation
Measurement: gene expression by L1000 assay

Increased expression (47):
- 1060P11.3
- A2M (alpha-2-macroglobulin)
- ARHGAP29 (Rho GTPase activating protein 29)
- ARID5B (AT-rich interaction domain 5B)
- AZGP1 (alpha-2-glycoprotein 1, zinc-binding)
- BHLHE41 (basic helix-loop-helix family member e41)
- CBLB (Cbl proto-oncogene B)
- CDKN1B (cyclin dependent kinase inhibitor 1B)
- CPE (carboxypeptidase E)
- CRIP2 (cysteine rich protein 2)
- CXCL10 (C-X-C motif chemokine ligand 10)
- CXCL9 (C-X-C motif chemokine ligand 9)
- DEPP1 (DEPP autophagy regulator 1)
- DGKD (diacylglycerol kinase delta)
- DYSF (dysferlin)
- EPCAM (epithelial cell adhesion molecule)
- ERBB3 (erb-b2 receptor tyrosine kinase 3)
- EVI2A (ecotropic viral integration site 2A)
- FASN (fatty acid synthase)
- FGG (fibrinogen gamma chain)
- FN1 (fibronectin 1)
- GBP2 (guanylate binding protein 2)
- GPR137B (G protein-coupled receptor 137B)
- GRB7 (growth factor receptor bound protein 7)
- IGF1R (insulin like growth factor 1 receptor)
- KDM3A (lysine demethylase 3A)
- LHFPL6 (LHFPL tetraspan subfamily member 6)
- MAN1A1 (mannosidase alpha class 1A member 1)
- MMD (monocyte to macrophage differentiation associated)
- MYO1B (myosin IB)
- NRP1 (neuropilin 1)
- PDGFD (platelet derived growth factor D)
- PEG10 (paternally expressed 10)
- PLAT (plasminogen activator, tissue type)
- PTN (pleiotrophin)
- RGCC (regulator of cell cycle)
- RGS5 (regulator of G protein signaling 5)
- SAT1 (spermidine/spermine N1-acetyltransferase 1)
- SGCB (sarcoglycan beta)
- SPARCL1 (SPARC like 1)
- SPTSSA (serine palmitoyltransferase small subunit A)
- STEAP1 (STEAP family member 1)
- SYBU (syntabulin)
- TFPI2 (tissue factor pathway inhibitor 2)
- TNS1 (tensin 1)
- UCHL1 (ubiquitin C-terminal hydrolase L1)
- VAV3 (vav guanine nucleotide exchange factor 3)

Decreased expression (28):
PIK3C2B, CLIC3, PTX3, PDGFA, S100P, RNASE2, SLPI, LAGE3, SLC25A46, DSG3, PRDX2, NQO1, DUSP3, SPINK5, LCN2, ID1, ACTC1, DKK1, HPGD, S100A12, KRT1, IGFBP6, CTSZ, SLC27A2, SERPINB2,
CXCL14, IMPA2, CDA
